ornidazole-5064
Homo sapiens, Enrichr library Old CMAP

Set type: genes differentially expressed after treatment with a drug or compound
Resource: http://www.broadinstitute.org/cmap/

Up-regulated or higher (100):
AMACR, CFLAR, GPRIN2, BRINP1, ICOSLG, VN1R1, TMEM63A, NCF4, IKZF1, NPTX1, MC2R, ZBTB17, PQBP1, TEF, GRAMD1C, FN1, DENND2A, EFNB3, GNL3LP1, ABCC6, SBNO1, RNF122, EPHA5, COQ7, COL8A1,
CFAP43, LRP4, MUC1, GUCY1A2, LGALS8, KCTD14, CEP135, PFKFB4, TEK, MDM4, TMEM144, ST7L, DST, ARG1, PRKCB, ENTPD2, ST8SIA4, SEMA3F, TFAP2B, ADGRB2, RREB1, SNTB1, DIAPH2-AS1, PBX2, PCDHB11,
NOTCH3, SV2C, ESRRG, CCNJL, PRB4, RGS10, SLN, APBB2, SPTBN5, KCNS1, MUC6, ADARB1, SLC15A1, ZNF224, GSK3A, ROBO4, NRP2, MBD1, MILR1, GOLGA8A, IFNA21, MMP25, CD8B, CRLF1, GRM8,
DMPK, HNF1A, COL16A1, KYNU, VPS53, FZD1, CCNK, PDPR, GATA3, ZXDB, ECM1, CDC14A, ASCL1, GLP1R, ENO3, RALYL, PYY, ITGB8, ITGB7, FILIP1L, AAK1, CAPN3, TCL6, JADE2, TBX5

Down-regulated or lower (100):
- SLC2A8 (solute carrier family 2 member 8)
- NTSR1 (neurotensin receptor 1)
- RPAP2 (RNA polymerase II associated protein 2)
- CBX7 (chromobox 7)
- ADCY6 (adenylate cyclase 6)
- BACH2 (BACH transcriptional regulator 2)
- RUSC2 (RUN and SH3 domain containing 2)
- NAB2 (NGFI-A binding protein 2)
- ZNF529 (zinc finger protein 529)
- GLS2 (glutaminase 2)
- POMT2 (protein O-mannosyltransferase 2)
- ALDH4A1 (aldehyde dehydrogenase 4 family member A1)
- NRGN (neurogranin)
- PRKCE (protein kinase C epsilon)
- MOXD1 (monooxygenase DBH like 1)
- B4GALNT1 (beta-1,4-N-acetyl-galactosaminyltransferase 1)
- STIM1 (stromal interaction molecule 1)
- FBXL7 (F-box and leucine rich repeat protein 7)
- MRNIP (MRN complex interacting protein)
- CBL (Cbl proto-oncogene)
- MBL1P (mannose binding lectin 1, pseudogene)
- CD82 (CD82 molecule)
- SMPD2 (sphingomyelin phosphodiesterase 2)
- H2AJ (H2A.J histone)
- TMEM8B (transmembrane protein 8B)
- SESN1 (sestrin 1)
- PDZD2 (PDZ domain containing 2)
- GNA14 (G protein subunit alpha 14)
- NKX3-2 (NK3 homeobox 2)
- RGCC (regulator of cell cycle)
- ZNF358 (zinc finger protein 358)
- PTK7 (protein tyrosine kinase 7 (inactive))
- PWAR5 (Prader Willi/Angelman region RNA 5)
- PAX9 (paired box 9)
- CCT6B (chaperonin containing TCP1 subunit 6B)
- TMEM212 (transmembrane protein 212)
- ZNF76 (zinc finger protein 76)
- ZSCAN2 (zinc finger and SCAN domain containing 2)
- LATS1 (large tumor suppressor kinase 1)
- SCAMP5 (secretory carrier membrane protein 5)
- ZBTB48 (zinc finger and BTB domain containing 48)
- GRAMD4 (GRAM domain containing 4)
- SLC4A8 (solute carrier family 4 member 8)
- ATF7IP2 (activating transcription factor 7 interacting protein 2)
- CPNE7 (copine 7)
- STARD3 (StAR related lipid transfer domain containing 3)
- ALPK1 (alpha kinase 1)
- LYPD3 (LY6/PLAUR domain containing 3)
- TPT1P8 (TPT1 pseudogene 8)
- CDKL3 (cyclin dependent kinase like 3)
- SLC3A1 (solute carrier family 3 member 1)
- USP19 (ubiquitin specific peptidase 19)
- MGAT4A (alpha-1,3-mannosyl-glycoprotein 4-beta-N-acetylglucosaminyltransferase A)
- SLC29A2 (solute carrier family 29 member 2)
- FSTL3 (follistatin like 3)
- SIRT6 (sirtuin 6)
- ZNF767P (zinc finger family member 767, pseudogene)
- PMCH (pro-melanin concentrating hormone)
- FAM53B (family with sequence similarity 53 member B)
- LRRK1 (leucine rich repeat kinase 1)
- PLCB3 (phospholipase C beta 3)
- CLDN8 (claudin 8)
- EHD3 (EH domain containing 3)
- C1orf56 (chromosome 1 open reading frame 56)
- TAF15 (TATA-box binding protein associated factor 15)
- EPB41L5 (erythrocyte membrane protein band 4.1 like 5)
- SEC14L2 (SEC14 like lipid binding 2)
- TNNI3 (troponin I3, cardiac type)
- STAC (SH3 and cysteine rich domain)
- CDC42EP1 (CDC42 effector protein 1)
- CLN6 (CLN6 transmembrane ER protein)
- ADAMTS1 (ADAM metallopeptidase with thrombospondin type 1 motif 1)
- PIM2 (Pim-2 proto-oncogene, serine/threonine kinase)
- RFNG (RFNG O-fucosylpeptide 3-beta-N-acetylglucosaminyltransferase)
- CYP39A1 (cytochrome P450 family 39 subfamily A member 1)
- IL7 (interleukin 7)
- KIF16B (kinesin family member 16B)
- TEAD3 (TEA domain transcription factor 3)
- TEP1 (telomerase associated protein 1)
- TUBA3C (tubulin alpha 3c)
- C6orf47 (chromosome 6 open reading frame 47)
- DPF3 (double PHD fingers 3)
- LOC729806
- LOC100288941
- MNX1 (motor neuron and pancreas homeobox 1)
- STRN (striatin)
- CNTNAP1 (contactin associated protein 1)
- OTUD3 (OTU deubiquitinase 3)
- IKZF5 (IKAROS family zinc finger 5)
- GPX2 (glutathione peroxidase 2)
- ZNF41 (zinc finger protein 41)
- KIAA0513 (KIAA0513)
- CLDN1 (claudin 1)
- ZNF32 (zinc finger protein 32)
- EN2 (engrailed homeobox 2)
- RGS19 (regulator of G protein signaling 19)
- METTL25B (methyltransferase like 25B)
- H2AC25 (H2A clustered histone 25)
- MRM1 (mitochondrial rRNA methyltransferase 1)
- DNM1 (dynamin 1)
